Organism: Homo sapiens
Source: Enrichr library LINCS L1000 Chem Pert Consensus Sigs
Set type: genes differentially expressed after treatment with a drug or compound
Resource: https://maayanlab.cloud/sigcom-lincs/#/Download

Up-regulated or higher (247):
ABCB1 ABLIM1 ACAT1 ACKR1 ACSBG1 ACSL1 ACSL5 ADCY2 ADGRF5 ADH1B ADIPOQ ANK2 ANKRD28 APLNR APOD AQP1 ARHGEF40 ARHGEF6 ASB13 ASF1B ATP6V0E2 AZGP1 BBOX1 BLM BMP7
CACNA1D CBFB CCL21 CCNC CD209 CD34 CD36 CDO1 CHN1 CHRDL1 CIAO3 CIRBP CIT CLDN3 CLEC3B CNR1 CPA3 CR2 CREB5 CRK CRYBG1 CX3CL1 CXCL12 CXCL14 CYP1B1
DCLK1 DCT DDAH1 DDX3Y DHDDS DNMT3B E2F2 ECHDC3 EEF1D EIF1AY ELF5 ELK3 EMP1 EN1 ENDOD1 EPB41L3 EPB41L4B EPS8 F13A1 F3 FABP4 FABP5 FABP7 FBLN2 FLG
FRZB FZD6 GABRP GAL GALNT3 GALNT6 GATM GDF15 GGCT GLDC GNAS GNG11 GRB7 HEY1 HIP1R HNMT HOPX HSD17B2 HSDL2 IFFO1 IFI44 IFI44L IFI6 IGFBP4 IL17RB
IMPA2 ITGBL1 ITIH5 KANK1 KCNJ16 KDM5D KLK5 KRT14 KRT5 KRT7 LGALS1 LGALS3 LPL LRIG1 LSM5 LTB LTF LUM MAL MAOB MCAM MCCC1 MCF2L MET METTL3
MGLL MKNK1 MMP7 MT1E MT1F MT1G MT1H MT1HL1 MT1M MT1X MXRA7 MYBL1 MYO6 NCALD NDE1 NDRG2 NFATC3 NFIB NOX4 NTRK2 OSTM1 PABPC3 PACSIN2 PARL PARP2
PCOLCE2 PDGFRA PEG10 PGAP3 PHF20 PHYH PID1 PLAAT3 PLEKHF2 PLIN1 PLK1 PLLP PLPPR4 POSTN PPARG PPP2R2B PRKD3 PSMD2 PTN PTP4A3 PTPN13 PTPRZ1 PTX3 RAB20 RAD9A
RBP4 REV3L RFC4 RFTN1 RNASE1 RORA RPS4Y1 RUNX3 S100A10 S100A2 S100A6 S100B SCAND1 SCG3 SCGB1A1 SCGB2A2 SCRG1 SDC4 SEMA5A SERPINA3 SFTPA2 SFTPB SHLD2 SLC25A15 SLC4A8
SMAD1 SMAD2 SMPDL3A SPIB SPINK1 SPINK2 SPINK4 SRPX STARD7 SUMO3 SYNE2 SYNM TACSTD2 TEX10 TFPI2 TIMM9 TIMP4 TKTL1 TMEM100 TMEM176A TMEM176B TMT1A TNC TNFAIP6 TPSAB1
TPSB2 TRIM14 TRIO TTC39A TXN TXNDC9 TYRP1 UBE2C UBE2S UCHL1 VCAN VGF VTCN1 WWP2 XYLT1 YTHDF1 ZBTB16 ZBTB24 ZDHHC6 ZFP36L2 ZNF395 ZNF586

Down-regulated or lower (245):
ABCF1, ABCG2, AGO3, AKIP1, AKR1B1, ALCAM, ALDH3A2, ANXA3, ANXA6, AP1M2, APLP1, ARHGEF2, ARPP19, ASAP2, ATF3, AXL, B3GNT2, BAG6, BASP1, BLVRB, BMP4, BNC2, C5, CA11, CA2,
CALD1, CAMK2N1, CAP2, CAV1, CD200, CD40, CDA, CEACAM6, CFB, CHST1, CHST15, CITED2, CKB, CLEC11A, CLEC7A, CLGN, COL16A1, COL4A5, COL4A6, COL5A1, CST1, CST7, CTBP1, CTSB, CTSS,
CTSZ, CXCL10, CXCL11, CXCL3, CYBRD1, CYCS, CYP3A5, DDIT3, DHRS3, DLD, DLK1, DLX2, DNAJA1, DNAJB9, DNASE1L1, DNTTIP2, DUSP2, EGF, EHBP1L1, EHMT2, EIF2S3, ELANE, ENO2, ENPP2, ETS2,
F2RL1, FADS1, FADS2, FAM50A, FAM8A1, FBXO21, FGL2, FNBP1L, FOXD1, FTH1, FZD1, FZD2, FZD5, GAS1, GATA6, GBP1, GCH1, GCHFR, GCLC, GLG1, GOLT1B, GPATCH8, GPNMB, GPR161, GPX2,
GRAMD2B, GRB14, GREM1, GSDME, GULP1, HERPUD1, HMGCS1, HMGN5, HMOX1, HSD17B6, ID4, IFITM1, IFITM2, IGBP1, IGF2BP3, IGLL1, IKZF1, IL6ST, ISG20, ISL1, ITGA4, IVNS1ABP, JAK2, JUNB, KDM6A,
KIAA0232, KLF5, KLHL23, KRT13, KYNU, L1CAM, LAMB3, LEF1, LEPR, LGALS3BP, LOXL2, LRRC59, LTBP3, MAGEA3, MAGEA6, MAGED2, MAPKBP1, MATN2, MEIS1, MEIS2, MMP10, MMP12, MN1, MSLN, MYH10,
MYL4, MYL6B, MYOF, MYRF, NEFH, NFE2L2, NID2, NR0B1, NR4A2, NUPR1, P3H2, P4HA1, P4HA2, PCP4, PEG3, PFKM, PIEZO2, PJA2, PLAT, PLEK2, PLK2, PNRC1, PPP1R15A, PRAME, PRKAR2B,
PRTN3, PXDN, QPRT, RBM15B, RCN1, REEP5, RESF1, RGCC, RNF43, S100P, SCG5, SEL1L3, SELENBP1, SEMA3B, SEZ6L2, SIK1, SLAMF7, SLC14A1, SLC25A14, SLC35E2B, SLC39A4, SLC7A11, SLC7A7, SLPI, SMC1A,
SMPX, SNAI2, SOX4, SPART, SPATS2, SPG11, SRGN, SSBP3, SSR4, SST, ST18, STAR, STC1, STK26, SUCO, SULT1A1, SUPT4H1, SYNGR3, SYT1, TBXA2R, TCF21, TCIRG1, TFAP2A, TGM2, TMEM47,
TMOD1, TMSB15A, TNNT1, TPBG, TPM2, TRAM1, TRIB3, TRIM16, TTN, USP9X, VEGFC, WASF1, WDR45, WNT5A, WT1, YPEL5, ZBED2, ZDHHC17, ZNF652, ZSCAN31

Gene list: SA-1922975
